# CPC012 HA1E 6H-BRD-K61776140-10.0

Organism: Homo sapiens
Source: Enrichr library LINCS L1000 Chem Pert
Set type: genes differentially expressed after treatment with a drug or compound
Resource: https://clue.io/

Up-regulated or higher (57):
AAK1, ADH5, AFF1, ARIH1, ASRGL1, BMP10, C1orf35, C2CD5, C5, CCL25, CDH3, CEP104, CEP76, CLDN15, COQ8A, CPN2, CUL5, CYP2W1, CYP51A1, DICER1, DMWD, DNTTIP2, DTL, DYNC2LI1, ECD,
EIF4B, EPOR, ERG, FBXO9, GRID2, HAVCR1, HSD17B11, HSP90B1, HUS1, IFNGR1, IGHM, ITGA8, KCNN4, LMX1B, NFIB, NOLC1, NOTCH1, PAX8, PKLR, PLEKHJ1, PTK2B, RBM15B, RTN3, SLC14A2, SNCA,
STX1A, SULT1E1, TFDP1, TRIM13, WNT7A, WSB2, ZNF821

Down-regulated or lower (33):
ACSBG1 ADA ADM AKR1C1 ALDOA ANGPT2 ANKRA2 AOX1 ARHGEF17 ARID5B ASGR1 ATG3 C2orf68 CACNA1I CACNB1 CADM4 CBFA2T2 CDH4 CDK1 CLEC1B COMT CSGALNACT2 DNPH1 EML3 FKBP1A
FPGS HLA-DRA ITGA2B KEAP1 KNOP1 OXCT1 RFX5 TUBB6
